fulvestrant-1205
Homo sapiens, Harmonizome dataset CMAP Signatures of Differentially Expressed Genes for Small Molecules

Set type: small molecule perturbation
Association: gene-small molecule associations by differential expression of gene following small molecule perturbation
Measurement: gene expression by microarray

Increased expression (99):
AAK1, ABCC3, ADGRE2, AGFG2, AHI1, ALDH3B1, AP1S1, ARRB2, ASIC1, ATG4B, BACH1, BAX, BAZ1B, C22orf46P, CA5BP1, CACNG4, CD58, CDH6, CSTF2T, CTDSPL, CTSZ, DGKA, DMBT1, EFNB3, EGF,
EGR2, ELF3, ENTPD1, ESR1, FGFR1, FKBP10, FZD3, GRK6, H2AX, HIRA, HPS1, HPS4, HTR1D, IFI44L, IGFBP5, INF2, INO80B, INO80D, ITPKB, LOX, LRRK1, MACF1, MAP3K7CL, MAPK8IP3, MAPKAPK2,
MTHFR, MUC5B, MVK, NCAPH2, NF1, NR4A2, OAS1, PACS1, PAIP2B, PARVB, PDGFA, PDSS2, PEX1, PHF3, PHLDB1, PIM2, PIP5K1A, POFUT1, POM121, PPP3R1, PRB1, PRKAR1B, PRKCA, PRKDC, PTAFR,
PTGS2, RETREG1, RHEB, RPL23AP32, RUNX1, SEMA3B, SIVA1, SLC24A1, SLC46A3, SLC4A3, SNHG3, SNX1, SP1, SPHK2, TBC1D8, THBD, TIMM50, TRIM25, TRIM29, TRIM3, UNC119, VAV2, ZFHX2, ZFP36L1

Decreased expression (98):
AGMAT, AHDC1, ALPK1, ANKFY1, APH1B, ARHGAP10, ARMC6, ASTE1, BAK1, BCL9, C1QTNF1, C8ORF60, CCP110, CENPC, CNN2, CNTNAP3B, CRISPLD2, CTDP1, DCLRE1A, DEAF1, DECR2, DHX35, DNAJB2, DUSP8, EDC4,
EHD3, EIF5A2, ESM1, FBXL6, GPATCH2L, GPATCH3, GPRIN2, GRAMD2B, GRWD1, GTF3C5, HOXC10, HPS6, HS1BP3, HYMAI, IFI35, IL17RA, IL32, KLHL26, KRT37, KRT4, KYAT1, L2HGDH, LMTK1, LPAR3, MAGEA6,
MAGEF1, MAP6D1, MCC, MMP13, MMP9, MRPL44, MUM1, NDE1, NDP, NECTIN2, NINJ1, NOL12, NYNRIN, OCEL1, ORAI3, OVGP1, PCYT2, PIGZ, PIK3C2B, PIK3R2, PLCG2, PLD2, PLEKHM2, POLM, POMT2,
PPWD1, PRKX, PRPH, PSKH1, PTPN9, RFNG, RGS17, RPAP2, RUSC2, SCAMP5, SCUBE3, SERPINB2, SLC67A1, SPEG, TAF4B, TRAIP, TRIM66, UNKL, USP6, XPNPEP3, ZNF16, ZNF574, ZNF787
